Set: Carbimazole
Species: Homo sapiens
Database: Enrichr library LINCS L1000 Chem Pert Consensus Sigs
Set type: genes differentially expressed after treatment with a drug or compound
Resource: https://maayanlab.cloud/sigcom-lincs/#/Download

Up-regulated or higher (246):
ADCY1, PRKAR2B, TLR4, PIP5K1B, CCN3, DKK1, ASNS, AOC3, PRSS12, WFDC1, KRT14, KLK5, CALML5, LRRN3, DENND1B, GTSE1, KRT7, DCN, ERBIN, PTP4A3, CAV2, MRPS2, DDX1, TM4SF4, EXT1,
POLD3, DNA2, RAP1GAP2, FASN, CYBB, CCL19, VTCN1, PIGB, NVL, SHC1, RACGAP1, TENT4A, ADAMDEC1, S100A8, CPB1, PPOX, UTP18, SAMHD1, CLC, RANGAP1, ARNT2, TNFSF10, MAPK13, RBM3, SLCO4A1,
DEFB1, COXFA4, CASP10, MT1M, EIF3B, DICER1, WASHC4, KIF23, ZEB1, RFC3, AXL, DEFA5, RPS4Y1, RRM2, SORBS2, ITGA8, APOBEC3B, G0S2, AMIGO2, HSPA8, EDRF1, SCGB1D2, ORC1, VPS37B, SMC2,
REEP1, HPGD, SUB1, FHOD3, ACSL4, CARD10, CSF2RB, FABP6, TUBA4A, PLA2G4A, EED, KRT81, DSE, SDC1, SLC35E2B, ADH1B, CTNND1, APOD, PLIN1, ZNF586, FKBP4, DGKZ, CCNB1, REG1A, GATA2,
MYBL1, NXN, TNFRSF17, REG1B, REG3A, LGALS1, CSTF2T, MAB21L1, CTBP2, UBE2C, CSGALNACT1, SUV39H1, GALC, NEFH, SLC3A1, OLFM4, CD40, SPC25, PLAAT3, PPFIBP2, LAMP5, SLC25A6, CYP1B1, RTN2, PLAAT4,
PLAC8, DPYD, DMXL2, CCR2, SCUBE2, MAMLD1, PELO, CNIH4, ZNF395, PIEZO1, STAT4, KIF20A, ADIRF, PTGER4, BLNK, RAB11FIP2, MYCN, EPB41L4B, SUPV3L1, MAT2A, JCHAIN, CD36, RTN1, KIF14, DDX3X,
SYT1, OGFOD3, NEFM, EPB41L3, PIP, RNF138, CFD, PLXNC1, DUSP5, LIMCH1, SLC5A6, PRC1, TMSB15A, CHN1, DEGS1, PAFAH1B1, CLEC10A, FCER1A, PCGF3, CIAO3, RND3, GZMB, ARID5B, CEP170B, NELL2,
SAMSN1, TFAP2C, RBM34, OPN3, FAM13A, MRPL9, CKS1B, MIOS, EHD3, MORC2, S100A7, WDR13, PRPF4, SP3, NFE2L3, RIPOR2, B4GALT3, NDUFS2, FBXO28, CITED2, UBB, APLP1, STMN2, MKI67, SNAP25,
CXCL11, C2CD2, SRC, FGFR2, TRAPPC3, SPINK1, DPM3, MEST, PLPP2, CANT1, SNRPE, LUM, CYP4B1, NPTX2, PLXNB2, EEF1A2, TIAL1, NUSAP1, TMC5, ARMCX1, HOXC10, CLDN4, NHLRC2, PFDN4, TAGLN2,
CPA3, DNAJC6, GRB7, SELPLG, FAM3C, BID, INA, HOXC6, PROM1, LSM5, ARG2, PLEKHF2, SLC38A10, DDAH1, PDGFC, TST, BEX1, TBC1D9, ADIPOQ, MAN1A2, NBEA

Down-regulated or lower (247):
RGS1, TCTN2, FN1, PTPRZ1, MYOF, SNX24, PNMA2, CLU, THBS2, TENM4, PCNA, GLDC, IGFBP2, NQO1, MSMO1, TNFAIP3, BCL2A1, SPRY2, ECM1, IL1RAP, CFI, UBL3, HIPK3, CLDN10, PITX1,
ELOVL2, SPARCL1, PPIC, EGLN1, CA12, MUC5B, CDH2, NUCKS1, AKR1B10, DRC9, PLSCR1, SFRP4, TENT5A, ABHD4, TNFSF4, UGT2B28, CXCL8, AK4, WT1, ID4, PGAM1, AK1, CTSB, SCD, ATP2B4,
TMPRSS11E, BAALC, PLBD1, CA2, HDLBP, RAB17, FAR2, SEL1L3, STC2, CAST, LYPD1, FGFBP1, RGCC, CCL20, CHI3L1, S100P, HMGCS2, SATB2, AHSG, DHCR24, FBN2, SEC14L2, GPC3, SFTPA2, GMDS,
IMPDH2, RPS6KA3, ASCL1, APOA1, SCP2, AFP, AEBP1, KRT13, SOD2, C1S, COQ8A, CLCN3, GLUL, TNFAIP6, GSN, MXRA7, TGFBR2, C2, DNAJC12, SH2D1A, SLC2A3, C1R, PHLDA1, SCNN1A, AGT,
FAM107A, ABHD2, SPRY4, CFDP1, JAG1, PRKCQ, APOC2, CH25H, FKBP10, PGC, LASP1, THBS4, RRAGD, KLF9, IKZF1, ADAM10, KDELR3, FGG, RELB, ARPP19, PLTP, CDKN2A, DOK5, SPRY1, SLC2A1,
SOBP, CHPT1, SERPINE2, RNASET2, GPM6B, SERPINF1, SPON1, COPS7A, AHNAK2, HTRA1, OPHN1, PTX3, TNC, COL6A3, PLAUR, E2F2, SRPX2, CD34, PRNP, A2M, IL1RN, FGFR3, ST3GAL5, MINDY1, NPIPA1,
IL17RB, RCAN1, GAS7, HP, RBP1, PITPNC1, SIAH2, PLCB1, AKR1C2, CAPRIN2, APOA2, NPY, PLAT, ABHD6, CSTB, ALDH1A1, CLINT1, CPE, ABAT, AQP4, BHLHE41, RUBCNL, PTPRD, AMDHD2, SPATS2L,
IGFBP5, LRRC17, COXFA4L2, MLF1, TPD52L1, HIGD1A, ATP1B3, EMP1, TF, FABP7, IFITM1, MSLN, CD9, IPO7, SERPINA3, FOLR1, TRH, APBB2, ACKR3, CPD, ITPKB, VLDLR, ENO2, MAFF, FAP,
MMP9, IL6ST, RETREG1, LEF1, ANXA11, NR3C1, MOXD1, FBXO11, CKB, ZMAT3, SPRR3, FAM162A, CMTM6, VAT1, ATP1A1, YBX3, SELENOP, RASGRP1, SIRT3, LOX, IFRD2, GPER1, WWTR1, CEACAM6, PLA2G2A,
TIMP3, GFPT2, SRPX, SPP1, ARHGAP26, FOXD1, CLEC11A, MSX1, NDRG1, COCH, DHRS2, EPHX1, SRD5A1, PLP1, SERPIND1, DLK1, PI3, BMP2, KCNE4, SLC7A11, RASSF2, SAT1
